# AE-67-DS75_0.1uM

Organism: Homo sapiens
Source: Harmonizome dataset NIBR DRUG-seq U2OS MoA Box Gene Expression Profiles
Set type: drug perturbation
Association: gene-drug perturbation associations by differential expression of gene following drug perturbation
Measurement: gene expression by RNA-seq

Dose=0.1uM, (R)-N-cyclohexyl-3-((3,4-dichlorophenethyl)amino)-N-(2-((2-hydroxy-2-(3-oxo-3,4-dihydro-2H-benzo[b][1,4]oxazin-8-yl)ethyl)amino)ethyl)propanamide, SMYD2 gene inhibitor;SMYD2 inhibitor targeting SMYD2 (Novartis, 91757965)

Decreased expression (1):
EDN2

Link: https://pubchem.ncbi.nlm.nih.gov/compound/91757965
